Set: BRD-K20152659_DIHOMO-GAMMA-LINOLENIC ACID_A549_6.0_h_10.0_um
Species: Homo sapiens
Database: Harmonizome dataset LINCS L1000 CMAP Signatures of Differentially Expressed Genes for Small Molecules
Set type: small molecule perturbation
Association: gene-small molecule associations by differential expression of gene following small molecule perturbation
Measurement: gene expression by L1000 assay

Increased expression (14):
- AMDHD2 (amidohydrolase domain containing 2)
- CA12 (carbonic anhydrase 12)
- COL3A1 (collagen type III alpha 1 chain)
- GATM (glycine amidinotransferase)
- HOPX (HOP homeobox)
- IL32 (interleukin 32)
- KRT7 (keratin 7)
- MLLT11 (MLLT11 transcription factor 7 cofactor)
- SGCB (sarcoglycan beta)
- SORBS2 (sorbin and SH3 domain containing 2)
- SOX9 (SRY-box transcription factor 9)
- STUB1 (STIP1 homology and U-box containing protein 1)
- TGM2 (transglutaminase 2)
- WSB2 (WD repeat and SOCS box containing 2)

Decreased expression (52):
- OLFM4 (olfactomedin 4)
- GPM6B (glycoprotein M6B)
- CXCL14 (C-X-C motif chemokine ligand 14)
- 1060P11.3
- CRABP2 (cellular retinoic acid binding protein 2)
- SUPV3L1 (Suv3 like RNA helicase)
- AKR1C1 (aldo-keto reductase family 1 member C1)
- IL1R1 (interleukin 1 receptor type 1)
- CPA3 (carboxypeptidase A3)
- EIF5A (eukaryotic translation initiation factor 5A)
- PTGIS (prostaglandin I2 synthase)
- CDC42 (cell division cycle 42)
- CYP4B1 (cytochrome P450 family 4 subfamily B member 1)
- ARNT2 (aryl hydrocarbon receptor nuclear translocator 2)
- CPE (carboxypeptidase E)
- SGCE (sarcoglycan epsilon)
- CAV1 (caveolin 1)
- ADIRF (adipogenesis regulatory factor)
- SPINK1 (serine peptidase inhibitor Kazal type 1)
- SST (somatostatin)
- MX1 (MX dynamin like GTPase 1)
- KRT19 (keratin 19)
- SCG5 (secretogranin V)
- THBS1 (thrombospondin 1)
- DKK3 (dickkopf Wnt signaling pathway inhibitor 3)
- ISG15 (ISG15 ubiquitin like modifier)
- ZNF721 (zinc finger protein 721)
- MIR22HG (MIR22 host gene)
- MAOA (monoamine oxidase A)
- TRIM2 (tripartite motif containing 2)
- CLCA1 (chloride channel accessory 1)
- IFI6 (interferon alpha inducible protein 6)
- GREM1 (gremlin 1, DAN family BMP antagonist)
- CASP2 (caspase 2)
- SCGB2A1 (secretoglobin family 2A member 1)
- MECOM (MDS1 and EVI1 complex locus)
- ATP8B1 (ATPase phospholipid transporting 8B1)
- THBS2 (thrombospondin 2)
- JCHAIN (joining chain of multimeric IgA and IgM)
- PLN (phospholamban)
- LTBP1 (latent transforming growth factor beta binding protein 1)
- BTG3 (BTG anti-proliferation factor 3)
- ADGRG6 (adhesion G protein-coupled receptor G6)
- PTPRO (protein tyrosine phosphatase receptor type O)
- MAN1A1 (mannosidase alpha class 1A member 1)
- PELI1 (pellino E3 ubiquitin protein ligase 1)
- AKR1C2 (aldo-keto reductase family 1 member C2)
- L1CAM (L1 cell adhesion molecule)
- CXADR (CXADR cell adhesion molecule)
- SCUBE2 (signal peptide, CUB domain and EGF like domain containing 2)
- PCK1 (phosphoenolpyruvate carboxykinase 1)
- CRELD2 (CRELD disulfide isomerase 2)
